CPC006 HCC515 24H-lfm-a13-111.11
Homo sapiens, Enrichr library LINCS L1000 Chem Pert

Set type: genes differentially expressed after treatment with a drug or compound
Resource: https://clue.io/

Up-regulated or higher (4):
- AMDHD2 (amidohydrolase domain containing 2)
- PROS1 (protein S)
- CACNB1 (calcium voltage-gated channel auxiliary subunit beta 1)
- GNAI2 (G protein subunit alpha i2)

Down-regulated or lower (6):
ZNF10 DAXX AURKA BAD INPP1 AOX1
